Organism: Homo sapiens
Source: Enrichr library LINCS L1000 Chem Pert
Set type: genes differentially expressed after treatment with a drug or compound
Resource: https://clue.io/

Up-regulated or higher (40):
ADCY9, ADH5, ALDOB, ALMS1, ALPK3, ANP32A, APEH, ARID5B, ASIC2, ATP6V0E1, ATP8A1, B9D2, CCDC144A, CCDC92, CCHCR1, CD33, CD58, CDK13, CENPM, CHCHD7, CLCNKB, CTBP2, DENR, DICER1, FBXL6,
FKBP1A, GARRE1, GINS2, GNL3L, GTF2H3, HRH3, KAZN, NHLRC2, NIPSNAP1, PLS1, SDHB, TERF2IP, TIPARP, TRIM13, USP14

Down-regulated or lower (74):
- API5 (apoptosis inhibitor 5)
- TMEM97 (transmembrane protein 97)
- NFIB (nuclear factor I B)
- RAB11B (RAB11B, member RAS oncogene family)
- ANGPT2 (angiopoietin 2)
- ITGB3 (integrin subunit beta 3)
- STK38 (serine/threonine kinase 38)
- EXT1 (exostosin glycosyltransferase 1)
- KAT7 (lysine acetyltransferase 7)
- BIRC3 (baculoviral IAP repeat containing 3)
- FAM153A (family with sequence similarity 153 member A)
- NR4A3 (nuclear receptor subfamily 4 group A member 3)
- KCNA6 (potassium voltage-gated channel subfamily A member 6)
- PMPCA (peptidase, mitochondrial processing subunit alpha)
- CDCA4 (cell division cycle associated 4)
- NR2F6 (nuclear receptor subfamily 2 group F member 6)
- EPS8 (EGFR pathway substrate 8, signaling adaptor)
- IPO9 (importin 9)
- SEC23A (SEC23 homolog A, COPII component)
- CDKN2D (cyclin dependent kinase inhibitor 2D)
- UBR7 (ubiquitin protein ligase E3 component n-recognin 7)
- DEFB1 (defensin beta 1)
- FTSJ1 (FtsJ RNA 2'-O-methyltransferase 1)
- AP2S1 (adaptor related protein complex 2 subunit sigma 1)
- HSPG2 (heparan sulfate proteoglycan 2)
- CD7 (CD7 molecule)
- PNLIPRP2 (pancreatic lipase related protein 2 (gene/pseudogene))
- ANKRA2 (ankyrin repeat family A member 2)
- AP3S2 (adaptor related protein complex 3 subunit sigma 2)
- BTD (biotinidase)
- NPBWR2 (neuropeptides B and W receptor 2)
- ARFGEF2 (ARF guanine nucleotide exchange factor 2)
- CILP (cartilage intermediate layer protein)
- KHDRBS3 (KH RNA binding domain containing, signal transduction associated 3)
- PROS1 (protein S)
- ALG12 (ALG12 alpha-1,6-mannosyltransferase)
- JPT2 (Jupiter microtubule associated homolog 2)
- ACSF2 (acyl-CoA synthetase family member 2)
- PLPP1 (phospholipid phosphatase 1)
- TALDO1 (transaldolase 1)
- NRG1 (neuregulin 1)
- FPR2 (formyl peptide receptor 2)
- SMC3 (structural maintenance of chromosomes 3)
- SYNRG (synergin gamma)
- ST3GAL6 (ST3 beta-galactoside alpha-2,3-sialyltransferase 6)
- DEPDC5 (DEP domain containing 5, GATOR1 subcomplex subunit)
- ASCC3 (activating signal cointegrator 1 complex subunit 3)
- GPC1 (glypican 1)
- RARB (retinoic acid receptor beta)
- SH3BP5 (SH3 domain binding protein 5)
- DRD1 (dopamine receptor D1)
- FAM149B1 (family with sequence similarity 149 member B1)
- PRKCI (protein kinase C iota)
- AQP1 (aquaporin 1 (Colton blood group))
- PRY (PTPN13 like Y-linked)
- PRR5 (proline rich 5)
- XBP1 (X-box binding protein 1)
- PMP22 (peripheral myelin protein 22)
- CALY (calcyon neuron specific vesicular protein)
- SNHG20 (small nucleolar RNA host gene 20)
- CYLD (CYLD lysine 63 deubiquitinase)
- FMO5 (flavin containing dimethylaniline monoxygenase 5)
- BMP1 (bone morphogenetic protein 1)
- CD44 (CD44 molecule (IN blood group))
- ASS1 (argininosuccinate synthase 1)
- PTPN21 (protein tyrosine phosphatase non-receptor type 21)
- APOOL (apolipoprotein O like)
- CARMIL1 (capping protein regulator and myosin 1 linker 1)
- IDE (insulin degrading enzyme)
- MVB12B (multivesicular body subunit 12B)
- HOMER2 (homer scaffold protein 2)
- RELB (RELB proto-oncogene, NF-kB subunit)
- BTBD7 (BTB domain containing 7)
- PPP2R5D (protein phosphatase 2 regulatory subunit B'delta)

Gene list: CPC015 A549 24H-brompheniramine maleate-10.0
